Organism: Homo sapiens
Source: Enrichr library LINCS L1000 Chem Pert
Set type: genes differentially expressed after treatment with a drug or compound
Resource: https://clue.io/

Up-regulated or higher (59):
- ACBD3 (acyl-CoA binding domain containing 3)
- ADRA1A (adrenoceptor alpha 1A)
- ALCAM (activated leukocyte cell adhesion molecule)
- AMOT (angiomotin)
- APOA1 (apolipoprotein A1)
- ARSD (arylsulfatase D)
- ATOSB (atos homolog B)
- ATXN10 (ataxin 10)
- B9D2 (B9 domain containing 2)
- BEX4 (brain expressed X-linked 4)
- BNIP3 (BCL2 interacting protein 3)
- BPHL (biphenyl hydrolase like)
- CCNE2 (cyclin E2)
- CCR1 (C-C motif chemokine receptor 1)
- CDC14A (cell division cycle 14A)
- CDKL3 (cyclin dependent kinase like 3)
- CLIP1 (CAP-Gly domain containing linker protein 1)
- CRISP3 (cysteine rich secretory protein 3)
- CTRB2 (chymotrypsinogen B2)
- CYSLTR2 (cysteinyl leukotriene receptor 2)
- DCAF11 (DDB1 and CUL4 associated factor 11)
- DKFZP434A062 (uncharacterized LOC26102)
- DMWD (DM1 locus, WD repeat containing)
- DNMT3A (DNA methyltransferase 3 alpha)
- DTX2 (deltex E3 ubiquitin ligase 2)
- EPB41L1 (erythrocyte membrane protein band 4.1 like 1)
- FGA (fibrinogen alpha chain)
- HERPUD1 (homocysteine inducible ER protein with ubiquitin like domain 1)
- HMOX1 (heme oxygenase 1)
- HUNK (hormonally up-regulated Neu-associated kinase)
- HUS1 (HUS1 checkpoint clamp component)
- IER3IP1 (immediate early response 3 interacting protein 1)
- IFNW1 (interferon omega 1)
- IGFBP1 (insulin like growth factor binding protein 1)
- IL16 (interleukin 16)
- IL22RA1 (interleukin 22 receptor subunit alpha 1)
- IPO7 (importin 7)
- KCNK5 (potassium two pore domain channel subfamily K member 5)
- L1CAM (L1 cell adhesion molecule)
- LEPR (leptin receptor)
- LPCAT4 (lysophosphatidylcholine acyltransferase 4)
- MELK (maternal embryonic leucine zipper kinase)
- MICALL1 (MICAL like 1)
- MRM1 (mitochondrial rRNA methyltransferase 1)
- MVB12B (multivesicular body subunit 12B)
- NOX4 (NADPH oxidase 4)
- NPAS2 (neuronal PAS domain protein 2)
- NR4A3 (nuclear receptor subfamily 4 group A member 3)
- NRG1 (neuregulin 1)
- NTRK2 (neurotrophic receptor tyrosine kinase 2)
- OPRM1 (opioid receptor mu 1)
- PPIA (peptidylprolyl isomerase A)
- PTPRC (protein tyrosine phosphatase receptor type C)
- RPL39L (ribosomal protein L39 like)
- SHTN1 (shootin 1)
- SLC26A1 (solute carrier family 26 member 1)
- SMC3 (structural maintenance of chromosomes 3)
- TRAM2 (translocation associated membrane protein 2)
- XK (X-linked Kx blood group antigen, Kell and VPS13A binding protein)

Down-regulated or lower (38):
TNFRSF4 BCL6 ATXN7L1 CD320 HESX1 FMO2 PPIL2 CD8B B3GALT1 CDK1 ELAVL1 C6orf47 ACTB CASP10 ELF5 BCLAF1 PRKAR1B BMPR1B BCL2L13 BMP7 BTNL3 RETREG2 P4HTM GNPDA1 ETHE1
FNDC4 NCK2 CIB2 CHD3 GATA3 KDSR ARIH2 GATA4 GRTP1 CHL1 FEV GNG11 ABCC3

Gene list: CPC011 A549 6H-levetiracetam-10.0
